Organism: Homo sapiens
Source: Harmonizome dataset CM4AI KOLF21J CRISPRi Gene Perturbation Atlas
Set type: gene perturbation
Association: gene-gene perturbation associations by differential expression of gene A following perturbation of gene B
Measurement: gene expression by RNA-seq

Increased expression (236):
CCDC152, SFTPD, FAM135B, NIM1K, MYOT, PHOSPHO1, TDRD10, PDCD1, AMBP, TEX101, BTNL8, KLHL1, GPR12, FBXL8, GRXCR1, ERAS, TMEM217, KLLN, PHF24, SP5, LGALS9, PLPP4, SMIM31, EVI2A, CELA3B,
SLC38A8, HIC1, AKR1C2, SLC5A1, ANKRD22, CBLN2, IGFL3, CHRNB3, SLC26A1, PRDM1, ADGRE3, OIT3, LILRB5, MYBPHL, TKTL2, RFX6, SLC23A3, SLC23A1, SPRR1B, ADGB, PTGFR, S100A5, C3orf22, TNFSF13, ASB12,
MAGEA2, RAX, CNTNAP4, OR10A4, BMP3, FFAR4, LYVE1, DIO3, OR51L1, LILRA6, LY6S-AS1, MGAT4D, SPRR2E, FMO1, C20orf202, SLC2A2, SPATA31H1, ZNF705D, HTR3C, CXCL13, ALX4, LOC124906010, SPAAR, STPG3, CCN5,
HAO2, UNC93A, FAM240A, OPRM1, SDR16C5, TMEM119, PABPC1L2B, CLIP4, ERVFRD-1, VIT, MTNR1B, ATP13A4, ZNF98, LAPTM5, SLC6A18, CD79A, CBLN3, STARD6, OPN5, CELA2A, GJD4, TBX3, RUNX3, PDZK1IP1, TMCO2,
CD5, HSPB9, PRM1, WFDC8, SLC6A17, CPA3, MAB21L2, ENTPD8, BAHCC1, LMOD2, KLHL41, CEBPE, CNTF, MAGEB17, KCNC2, OR6C75, TMEM132E, KCNK4, F2RL2, ZNF132, RSAD2, ALOXE3, PCDHGB5, P2RX2, SLC25A34,
NKX6-2, LMAN1L, POU4F1, C11orf42, SERPINB5, OR52N1, OR52N4, MYLK2, DLX3, RBM24, EPGN, KLK7, LRRC15, SAMD7, UTS2R, OCM, ITGB7, TH, NLRP14, WFDC10A, FUT3, FITM1, SLC7A4, ANGPTL6, CSF3R,
ALOX5AP, GREM1, PPP1R3G, OXER1, THEM5, CHRNA10, FGF10, ITPKA, GPD1, CHAT, CHRDL2, RNF224, GREM2, DEGS2, SYNPO2L, GNPAT, APPL2, ALS2CL, RPL23, SPINT4, PNPLA1, CCR6, KRT222, VMAC, VWC2L,
RTL8B, ABCC5, CHDH, ALDH1A2, SIRT6, KIFC3, CDKL3, PCYOX1, SLC9A6, MIB1, SYT16, TMEM178A, FOXP2, ECEL1, CD58, PYGB, SLC39A6, ABCB1, MICAL3, TCEAL8, DDX52, RPL32, AOX1, MSANTD3, CPNE1,
MYH9, LRRTM2, LNPEP, CBX3, TMEM154, SOBP, VCAN, SPN, SP140, RPL38, ARL3, SPATS2L, KANSL1, GGCX, ZBTB2, CDKN3, PTPRS, HYKK, ALG9, NSMAF, MNMIP1, TMEM101, ARMC6, ALDH2, DNAAF5,
ZRANB3, RUFY1, GPRASP3, TBC1D14, ST6GALNAC3, BDNF, PRPF40B, GPR156, CEP43, TPST1, BTBD9

Decreased expression (113):
CCDC172 GCKR NLRC3 WSCD2 CH25H PSPN YPEL4 ITGBL1 CCDC160 SHISA7 CMKLR1 TMEM121 PCP4L1 TMIGD3 CD80 LTF TTC36 CYP3A4 MAB21L1 ENTPD3 TNFRSF13B ZNF283 GFRA3 NOTCH4 UNC13C
RDH16 JAML SCNN1B TPPP2 ASB14 SPEF1 CHIC1 ZNF879 NECAB2 YEATS2 LDHB RPL18 GPATCH1 THAP12 FAM110D BMP8A LAMA4 NPIPA6 ZNF184 BCL2L10 CSF1 BAZ1B RNF5 SLC16A3 LZTS1
EML6 TTC23 GRB2 EVI2B TMEM208 SLC8A1 YTHDC1 ABCC1 FAM219A SLC39A14 MMP21 MYH3 DENND2B TOR4A RAPGEF5 LRR1 SEPTIN8 RPS3 SLC26A7 PNMA8C HSBP1L1 SLC4A2 HS3ST5 PSME2 CLEC11A
UBFD1 ODC1 TXNL1 TOP3A ACVR1C CAPN3 RSAD1 PDPN PPP1R13B ACBD7 AKAP8L KTI12 MUL1 DNAJC21 MALRD1 MRPL2 ELAVL1 SOX4 PPP2R2B NCS1 EXT2 FMNL3 PTPRU PPP1R36 RNF43
LSM10 UBAP1 C9orf72 FTH1 SNAP47 HCN1 ZBTB22 CHD8 FANCF DHRS7 UTP4 KRT19 FZD8

Gene set: CIT
citron rho-interacting serine/threonine kinase. This gene encodes a serine/threonine-protein kinase that functions in cell division. Together with the kinesin KIF14, this protein localizes to the central spindle and midbody, and functions to promote efficient cytokinesis. This protein is involved in central nervous system development. Polymorphisms in this gene are associated with bipolar disorder and risk for schizophrenia. Alternative splicing results in multiple transcript variants. [provided by RefSeq, Aug 2011] (NCBI Entrez Gene Database, 11113)
